TWIST1 OE MOUSE GSE50002 CREEDSID GENE 1076 DOWN
Mus musculus (genes given as human orthologs), ChEA3 benchmark signatures

Content: genes that go down after a single transcription factor is knocked out, knocked down or overexpressed (GEO study)

Genes (170):
BCL3 TNIP1 LXN PDK2 LCE1C PLAC8 CGREF1 MIR27A CISH PNRC1 TNNT2 EFNA1 ENO3 KRT13 F3 MIR23A SCGB1A1 WNT6 NPY SDC3 FBLN2 HMGCS1 GPD1 NFKBID KRT19
CHID1 CEACAM1 PORCN KRT79 IDH1 TMEM223 OBP2A NFKBIZ CXCL5 IGFBP5 TCN2 BMF ALDOC SERPING1 SNORA31 ADAM22 SLC43A2 SOD1 DTX4 ELF3 IFI30 DHCR24 MIR342 PTGS1 MSMO1
CADM2 NR1D1 ANXA8 LHPP PRSS8 MAGEB4 RTL1 NR4A2 GFRA1 WNT4 DHCR7 CYP51A1 SCNN1A P2RY2 CDKN1A RNF187 BBS9 TGM2 MYL6 SCNN1G MIR338 MSLN DCPS H1-1 IGHM
STRA6 TNFAIP3 P4HA3 SLURP1 TMSB4X TXNIP SDC1 TNXB TIMP2 ACSF2 HHAT CD9 S100A14 DNAJB9 STEAP4 MUSTN1 GUSB RAB27A DDIT4 SPARC DPEP1 FXYD5 NFKBIE SMARCD3 RAB42
TMEM100 ARG1 CPM POSTN S100A16 KRT15 FOS COQ3 ADH1A STAP2 SPINT1 PPARG EPHX1 KRT7 CXCL2 SNORA44 AGT EHF TNP1 RARRES1 KRT17 GLIPR2 SULF2 CXCL1 ANGPTL7
FOSB GPC1 JUP OLFML3 OGN ZFP36 ECM1 MIR155 MAPK13 LPIN1 S100A4 SPON1 TSNAX KRT4 CEMIP BST1 GSTA4 LAMB3 KRT8 KRT14 PPP1R1B BMPR1B REL MVD ADH7
IER3 NPNT TMED9 VPREB1 GPR146 ENTPD3 HERPUD1 GSTM1 NFKBIA CLDN1 ALDH1A3 SPRYD3 RBM47 LAMA4 IRF1 KLF10 LAMC3 SLPI EDN1 CD28
